# 3d AM

Organism: Rattus norvegicus
Source: Enrichr library TG GATES 2020
Set type: genes differentially expressed in rat or human cells and tissues after a compound
Resource: https://toxico.nibiohn.go.jp/english/

Genes (124):
S100a9 Crat Oas1a Isg15 Slco1a4 Inhbe Rtn4 Hspb1 Akr1c1 Ifit3 Acot3 LOC100912602 Ccnb1 Pdia5 Slc46a1 Abcb1a Impa2 Slfn3 Ca2 Fmo5 Irf7 Rgs16 Por Prlr Spmip11
Poteml2 LOC500013 Nampt Cpt1a Fbxo46 Lrp3 Pex11a Ncoa3 Ablim3 Olr59 Edil3 Igfbp2 Adgrv1 Cyp3a9 Slco1a6 Slc2a5 Mtmr7 Csrp1 Acot2 Hsdl2 Cyfip2 Msra Extl1 LOC501038 Acly
Ssx2ip Prcp Phlda3 Decr1 Ehhadh Sult2b1 Ect2 Cds1 Tsc22d1 Pklr Fabp7 Cimap1b Slc22a8 Aldh1a1 Nbn Abcc9 Gsta3 Zfp697 Ncald Fasn Tkfc Dact2 Cdkn1a Apoa4 Tspyl4
Eci1 LOC100366216 R3hdm2 Slc22a5 Crem Chmp4c Slc27a5 Cyp3a23-3a1 Ifit2 Ca3 Vwa8 Hmmr LOC134484068 Mme Stac3 Rcan1 Mx2 Sqle Ly6e Rab30 Ech1 Cxcl1 Wfdc21 Vnn1 Nfe2
Aig1 Adh4 Adamts1 Otub2 Cul3 Aif1 Serpina7 Cdc25b Mx1 Mup4l1 Sult2a6 Got1 Nnmt Id3 Abcg5 Cyp4a3 Meox2 Omd Mbp Lox Cyp4a1 Acot4 GM4961 Cdkn3
